Organism: Homo sapiens
Source: Harmonizome dataset Tahoe Therapeutics Tahoe 100M Perturbation Atlas
Set type: drug perturbation
Association: gene-drug perturbation associations by differential expression of gene following drug perturbation
Measurement: gene expression by RNA-seq

Increased expression (100):
FNDC3B, GAPDH, LDHA, UACA, DST, CD44, SMAD3, LOC112694756, PALM2AKAP2, ZC3HAV1, RAD51B, PHLDB2, DNER, BASP1, NEDD4, FTH1, TRIO, AKAP13, ANKRD28, ZSWIM6, ZBTB20, PLOD2, MACF1, ABL1, PRKCA,
CRIM1, IGFBP3, DSCAM, FMN1, PITPNC1, TAS2R14, NALCN, FMNL2, UBE2E2, RB1, FLNB, SH3KBP1, TM4SF1, KIF5B, NAV2, CD55, YBX3, PARD3, PHF3, MYO9B, ATXN1, ASAP1, HMGA2, SMURF2, KCNMA1,
MAP1B, TRPC4AP, CCDC88A, RALY, JMJD1C, ARHGEF12, ACTG1, N4BP2L2, PYGL, ITGB5, SEPTIN9, BHLHE40, ARID1B, SEMA3C, ABL2, SMYD3, MBNL1, ACTN1, DPYD, EHMT1, CLIP1, PCNX4, SLC38A2, ENO1, RAB7A,
NCEH1, THSD4, SDC4, SDCCAG8, LPP, PTK2, MSN, AKT3, PACS1, KMT2E, INTS6, EGR1, GPC6, BICD1, GNB1, IGF2BP3, CAPRIN2, ATP13A3, ATM, NCOR1, IQGAP1, TTC17, SETD5, SEMA4B, STARD13

Decreased expression (100):
- TMSB10 (thymosin beta 10)
- NAMPT (nicotinamide phosphoribosyltransferase)
- HSP90AA1 (heat shock protein 90 alpha family class A member 1)
- RPLP1 (ribosomal protein lateral stalk subunit P1)
- ZNF292 (zinc finger protein 292)
- PKM (pyruvate kinase M1/2)
- GPRC5A (G protein-coupled receptor class C group 5 member A)
- RPL7 (ribosomal protein L7)
- IPO7 (importin 7)
- SREK1 (splicing regulatory glutamic acid and lysine rich protein 1)
- PTMA (prothymosin alpha)
- NPM1 (nucleophosmin 1)
- COLEC11 (collectin subfamily member 11)
- TAF15 (TATA-box binding protein associated factor 15)
- RPS17 (ribosomal protein S17)
- RPL32 (ribosomal protein L32)
- XPO1 (exportin 1)
- EIF2S2 (eukaryotic translation initiation factor 2 subunit beta)
- DIAPH3 (diaphanous related formin 3)
- TUBA1B (tubulin alpha 1b)
- PJA2 (praja ring finger ubiquitin ligase 2)
- NUCKS1 (nuclear casein kinase and cyclin dependent kinase substrate 1)
- TXNRD1 (thioredoxin reductase 1)
- SLC25A36 (solute carrier family 25 member 36)
- HSPA9 (heat shock protein family A (Hsp70) member 9)
- HNRNPA2B1 (heterogeneous nuclear ribonucleoprotein A2/B1)
- RSRC2 (arginine and serine rich coiled-coil 2)
- S100A9 (S100 calcium binding protein A9)
- RPS23 (ribosomal protein S23)
- SLC2A3 (solute carrier family 2 member 3)
- RPL4 (ribosomal protein L4)
- HELZ (helicase with zinc finger)
- WDR36 (WD repeat domain 36)
- RPL37A (ribosomal protein L37a)
- RPL36AL (ribosomal protein L36a like)
- TOMM20 (translocase of outer mitochondrial membrane 20)
- PRR11 (proline rich 11)
- FXR1 (FMR1 autosomal homolog 1)
- CEP295 (centrosomal protein 295)
- CALR (calreticulin)
- FUS (FUS DNA/RNA binding protein)
- DCAF6 (DDB1 and CUL4 associated factor 6)
- RPS29 (ribosomal protein S29)
- SERF2 (small EDRK-rich factor 2)
- LDHB (lactate dehydrogenase B)
- HBP1 (HMG-box transcription factor 1)
- PREPL (prolyl endopeptidase like)
- SEC61A1 (SEC61 translocon subunit alpha 1)
- RPS13 (ribosomal protein S13)
- RPS10 (ribosomal protein S10)
- RPL23 (ribosomal protein L23)
- HSPD1 (heat shock protein family D (Hsp60) member 1)
- ADAM17 (ADAM metallopeptidase domain 17)
- HSPA5 (heat shock protein family A (Hsp70) member 5)
- EPC1 (enhancer of polycomb 1)
- UBC (ubiquitin C)
- STAU1 (staufen double-stranded RNA binding protein 1)
- RPL27A (ribosomal protein L27a)
- ITGA6 (integrin subunit alpha 6)
- GPR107 (G protein-coupled receptor 107)
- PAIP2 (poly(A) binding protein interacting protein 2)
- TAOK1 (TAO kinase 1)
- PSMB7 (proteasome 20S subunit beta 7)
- PPP2CA (protein phosphatase 2 catalytic subunit alpha)
- ABCF1 (ATP binding cassette subfamily F member 1)
- SRSF11 (serine and arginine rich splicing factor 11)
- RPL5 (ribosomal protein L5)
- YAP1 (Yes1 associated transcriptional regulator)
- HERC4 (HECT and RLD domain containing E3 ubiquitin protein ligase 4)
- TRIP12 (thyroid hormone receptor interactor 12)
- FANCI (FA complementation group I)
- SSB (small RNA binding exonuclease protection factor La)
- CALM2 (calmodulin 2)
- RPL31 (ribosomal protein L31)
- CLTC (clathrin heavy chain)
- IPO5 (importin 5)
- PDS5B (PDS5 cohesin associated factor B)
- CENPF (centromere protein F)
- TAF7 (TATA-box binding protein associated factor 7)
- MSANTD3 (Myb/SANT DNA binding domain containing 3)
- STRN3 (striatin 3)
- MTPN (myotrophin)
- CCT5 (chaperonin containing TCP1 subunit 5)
- MNAT1 (MNAT1 component of CDK activating kinase)
- TOM1L1 (target of myb1 like 1 membrane trafficking protein)
- HDAC2 (histone deacetylase 2)
- FTL (ferritin light chain)
- KRTAP11-1 (keratin associated protein 11-1)
- PDGFA (platelet derived growth factor subunit A)
- RPL34 (ribosomal protein L34)
- EIF2AK2 (eukaryotic translation initiation factor 2 alpha kinase 2)
- SOD2 (superoxide dismutase 2)
- ARPC2 (actin related protein 2/3 complex subunit 2)
- ATAD1 (ATPase family AAA domain containing 1)
- HNRNPA3 (heterogeneous nuclear ribonucleoprotein A3)
- ZBTB35 (zinc finger and BTB domain containing 35)
- RLIM (ring finger protein, LIM domain interacting)
- NSD2 (nuclear receptor binding SET domain protein 2)
- ANXA5 (annexin A5)
- SPRED2 (sprouty related EVH1 domain containing 2)

Gene list: Esmolol (hydrochloride)_SW 1271
Esmolol (hydrochloride) perturbation in SW 1271 cell line (Tahoe Therapeutics)
